# DT-061_SNU-423

Organism: Homo sapiens
Source: Harmonizome dataset Tahoe Therapeutics Tahoe 100M Perturbation Atlas
Set type: drug perturbation
Association: gene-drug perturbation associations by differential expression of gene following drug perturbation
Measurement: gene expression by RNA-seq

DT-061 perturbation in SNU-423 cell line (Tahoe Therapeutics)

Increased expression (100):
- AKAP12 (A-kinase anchoring protein 12)
- CD44 (CD44 molecule (IN blood group))
- HSP90AB1 (heat shock protein 90 alpha family class B member 1)
- NAMPT (nicotinamide phosphoribosyltransferase)
- STC1 (stanniocalcin 1)
- DCBLD2 (discoidin, CUB and LCCL domain containing 2)
- HDAC9 (histone deacetylase 9)
- ITGA2 (integrin subunit alpha 2)
- ELL2 (elongation factor for RNA polymerase II 2)
- JMJD1C (jumonji domain containing 1C)
- FNDC3B (fibronectin type III domain containing 3B)
- KYNU (kynureninase)
- PGK1 (phosphoglycerate kinase 1)
- ZBTB38 (zinc finger and BTB domain containing 38)
- GPC6 (glypican 6)
- PLOD2 (procollagen-lysine,2-oxoglutarate 5-dioxygenase 2)
- NAV2 (neuron navigator 2)
- ARRDC3 (arrestin domain containing 3)
- PNRC1 (proline rich nuclear receptor coactivator 1)
- NR3C1 (nuclear receptor subfamily 3 group C member 1)
- HIF1A (hypoxia inducible factor 1 subunit alpha)
- ANXA2 (annexin A2)
- BASP1 (brain abundant membrane attached signal protein 1)
- SNX9 (sorting nexin 9)
- RUNX1 (RUNX family transcription factor 1)
- EDIL3 (EGF like and discoidin domains 3)
- ZNF292 (zinc finger protein 292)
- TMSB4X (thymosin beta 4 X-linked)
- SOD2 (superoxide dismutase 2)
- UBC (ubiquitin C)
- GAPDH (glyceraldehyde-3-phosphate dehydrogenase)
- SFTPA2 (surfactant protein A2)
- HLA-E (major histocompatibility complex, class I, E)
- HIVEP2 (HIVEP zinc finger 2)
- TRIO (trio Rho guanine nucleotide exchange factor)
- MXI1 (MAX interactor 1, dimerization protein)
- ERRFI1 (ERBB receptor feedback inhibitor 1)
- SIPA1L1 (signal induced proliferation associated 1 like 1)
- P4HA1 (prolyl 4-hydroxylase subunit alpha 1)
- AHNAK (AHNAK nucleoprotein)
- SMAD3 (SMAD family member 3)
- RND3 (Rho family GTPase 3)
- UGCG (UDP-glucose ceramide glucosyltransferase)
- FNIP1 (folliculin interacting protein 1)
- MACF1 (microtubule actin crosslinking factor 1)
- VCAN (versican)
- CDCP1 (CUB domain containing protein 1)
- PITPNC1 (phosphatidylinositol transfer protein cytoplasmic 1)
- OGA (O-GlcNAcase)
- EEF2 (eukaryotic translation elongation factor 2)
- VIM (vimentin)
- PPARD (peroxisome proliferator activated receptor delta)
- APP (amyloid beta precursor protein)
- RB1CC1 (RB1 inducible coiled-coil 1)
- LRRFIP1 (LRR binding FLII interacting protein 1)
- HSP90B1 (heat shock protein 90 beta family member 1)
- SPAG9 (sperm associated antigen 9)
- LDHA (lactate dehydrogenase A)
- ZMYND8 (zinc finger MYND-type containing 8)
- FTH1 (ferritin heavy chain 1)
- OSBPL8 (oxysterol binding protein like 8)
- SPTBN1 (spectrin beta, non-erythrocytic 1)
- ATP2B1 (ATPase plasma membrane Ca2+ transporting 1)
- EIF2AK2 (eukaryotic translation initiation factor 2 alpha kinase 2)
- ERO1A (endoplasmic reticulum oxidoreductase 1 alpha)
- NPM1 (nucleophosmin 1)
- IGFN1 (immunoglobulin like and fibronectin type III domain containing 1)
- ARFGEF3 (ARFGEF family member 3)
- PABPC1 (poly(A) binding protein cytoplasmic 1)
- ZSWIM6 (zinc finger SWIM-type containing 6)
- TXNIP (thioredoxin interacting protein)
- IL6ST (interleukin 6 cytokine family signal transducer)
- KDM2A (lysine demethylase 2A)
- AKAP9 (A-kinase anchoring protein 9)
- PHF21A (PHD finger protein 21A)
- PTK2 (protein tyrosine kinase 2)
- CTSB (cathepsin B)
- FMNL2 (formin like 2)
- SFRP1 (secreted frizzled related protein 1)
- MARCKS (myristoylated alanine rich protein kinase C substrate)
- IRAK2 (interleukin 1 receptor associated kinase 2)
- LAMP2 (lysosome associated membrane protein 2)
- NPEPPS (aminopeptidase puromycin sensitive)
- SQSTM1 (sequestosome 1)
- IQGAP1 (IQ motif containing GTPase activating protein 1)
- RNF24 (ring finger protein 24)
- STAT3 (signal transducer and activator of transcription 3)
- CDK19 (cyclin dependent kinase 19)
- ETS1 (ETS proto-oncogene 1, transcription factor)
- EEF1A1 (eukaryotic translation elongation factor 1 alpha 1)
- TENT5A (terminal nucleotidyltransferase 5A)
- SDC4 (syndecan 4)
- MBNL2 (muscleblind like splicing regulator 2)
- RHOBTB3 (Rho related BTB domain containing 3)
- CUL4B (cullin 4B)
- NRIP1 (nuclear receptor interacting protein 1)
- FOXO3 (forkhead box O3)
- LOC112694756 (uncharaterized LOC112694756)
- COL6A3 (collagen type VI alpha 3 chain)
- MKI67 (marker of proliferation Ki-67)

Decreased expression (100):
- FRMD4A (FERM domain containing 4A)
- RPL37A (ribosomal protein L37a)
- TMSB10 (thymosin beta 10)
- HLA-B (major histocompatibility complex, class I, B)
- SPARC (secreted protein acidic and cysteine rich)
- KCNMA1 (potassium calcium-activated channel subfamily M alpha 1)
- RPS12 (ribosomal protein S12)
- FTL (ferritin light chain)
- RPLP2 (ribosomal protein lateral stalk subunit P2)
- TPT1 (tumor protein, translationally-controlled 1)
- RPS23 (ribosomal protein S23)
- IFI6 (interferon alpha inducible protein 6)
- RPS3 (ribosomal protein S3)
- VCL (vinculin)
- IFITM3 (interferon induced transmembrane protein 3)
- RPS29 (ribosomal protein S29)
- RPL9 (ribosomal protein L9)
- ACTG1 (actin gamma 1)
- RPS13 (ribosomal protein S13)
- SLC38A2 (solute carrier family 38 member 2)
- SDK1 (sidekick cell adhesion molecule 1)
- HNRNPH1 (heterogeneous nuclear ribonucleoprotein H1)
- COL1A1 (collagen type I alpha 1 chain)
- ISG15 (ISG15 ubiquitin like modifier)
- RPS10 (ribosomal protein S10)
- PTPRK (protein tyrosine phosphatase receptor type K)
- RPL31 (ribosomal protein L31)
- FLNA (filamin A)
- NABP1 (nucleic acid binding protein 1)
- PAPPA (pappalysin 1)
- CTSD (cathepsin D)
- RPS19 (ribosomal protein S19)
- RPS8 (ribosomal protein S8)
- TGFBI (transforming growth factor beta induced)
- RPS27A (ribosomal protein S27a)
- BICC1 (BicC family RNA binding protein 1)
- ENO2 (enolase 2)
- WSB1 (WD repeat and SOCS box containing 1)
- TPM1 (tropomyosin 1)
- COL5A1 (collagen type V alpha 1 chain)
- RPL11 (ribosomal protein L11)
- RPS17 (ribosomal protein S17)
- RPL36 (ribosomal protein L36)
- SOX5 (SRY-box transcription factor 5)
- UBE2E2 (ubiquitin conjugating enzyme E2 E2)
- RPL7A (ribosomal protein L7a)
- AKT3 (AKT serine/threonine kinase 3)
- IFITM1 (interferon induced transmembrane protein 1)
- PRKG1 (protein kinase cGMP-dependent 1)
- PALLD (palladin, cytoskeletal associated protein)
- RPS24 (ribosomal protein S24)
- RPL38 (ribosomal protein L38)
- COL6A2 (collagen type VI alpha 2 chain)
- TENM2 (teneurin transmembrane protein 2)
- CALR (calreticulin)
- NCOR2 (nuclear receptor corepressor 2)
- FRMPD4 (FERM and PDZ domain containing 4)
- COL7A1 (collagen type VII alpha 1 chain)
- RBCK1 (RANBP2-type and C3HC4-type zinc finger containing 1)
- CYP1B1 (cytochrome P450 family 1 subfamily B member 1)
- COL6A1 (collagen type VI alpha 1 chain)
- RPS25 (ribosomal protein S25)
- DHFR (dihydrofolate reductase)
- ARF4 (ARF GTPase 4)
- IFIT2 (interferon induced protein with tetratricopeptide repeats 2)
- RPL26 (ribosomal protein L26)
- INTS6 (integrator complex subunit 6)
- OGT (O-linked N-acetylglucosamine (GlcNAc) transferase)
- RPL28 (ribosomal protein L28)
- RAD51B (RAD51 paralog B)
- LUC7L3 (LUC7 like 3 pre-mRNA splicing factor)
- TMEM132D (transmembrane protein 132D)
- NCKAP5 (NCK associated protein 5)
- RNF213 (ring finger protein 213)
- RPS11 (ribosomal protein S11)
- SLC8A1 (solute carrier family 8 member A1)
- HMGA1 (high mobility group AT-hook 1)
- CADM1 (cell adhesion molecule 1)
- PCBP2 (poly(rC) binding protein 2)
- RPL36A (ribosomal protein L36a)
- RPL19 (ribosomal protein L19)
- PDLIM5 (PDZ and LIM domain 5)
- ID3 (inhibitor of DNA binding 3)
- PLXNA3 (plexin A3)
- TENM3 (teneurin transmembrane protein 3)
- AFF3 (ALF transcription elongation factor 3)
- DDX17 (DEAD-box helicase 17)
- IER3 (immediate early response 3)
- RPL27 (ribosomal protein L27)
- MAML2 (mastermind like transcriptional coactivator 2)
- TIMP2 (TIMP metallopeptidase inhibitor 2)
- SLC25A3 (solute carrier family 25 member 3)
- WDR27 (WD repeat domain 27)
- STC2 (stanniocalcin 2)
- EIF2S3 (eukaryotic translation initiation factor 2 subunit gamma)
- EXOC4 (exocyst complex component 4)
- PFKP (phosphofructokinase, platelet)
- MICAL2 (microtubule associated monooxygenase, calponin and LIM domain containing 2)
- WDR1 (WD repeat domain 1)
- RBM39 (RNA binding motif protein 39)
